Organism: Mus musculus
Source: Enrichr library Drug Perturbations from GEO
Set type: genes differentially expressed after treatment with a drug or compound
Resource: http://www.ncbi.nlm.nih.gov/geo/

Up-regulated or higher (298):
1200015M12Rik, 1700003E16Rik, Aamp, Acta1, Actg1, Actn3, Actr3, Anp32b, Anp32e, Arf1, Arhgdia, Arhgdib, Atp2a1, Atp6v0c, B2m, BC094435, Bcl11b, Birc5, Bpifa1, Btg1, Btg2, C1qa, C1qc, C230085N15Rik, Calr,
Casq1, Ccnd3, Cd24a, Cd3d, Cd3e, Cd3g, Cd52, Cd5l, Cd74, Cd79a, Cd79b, Cd8a, Cd8b1, Cebpa, Cfl1, Cks2, Coro1a, Crip1, Csrp1, Cstb, Ctbp1, Ctsd, Ctsl, Ctss, Ctsz,
Cyba, Cyp2f2, Cytl1, Dek, Dntt, Drap1, Eef1a1, Eef1a2, Eef1b2, Eef1g, Egr1, Eif3k, Eif4a1, Eif5a, Emg1, Endou, Eno3, Erh, Fabp5, Fau, Fbl, Fen1, Fyb1, Gapdh, Gimap4,
Gm10269, Gm10709, Gm11847, Gm12508, GM19420, Gm19579, Gm2710, GM3601, Gm5643, Gm5805, Gm6402, Gm8225, Gmfg, Gnai2, Gnb2, Gvin1, H2-Aa, H2-Ab1, H2-DMb2, H2-Eb1, H2-K1, H2-Q7, H2ac23, H2ax, H2az1,
H3f5, Hadha, Hbb-b1, Hdac1, Hmga1b, Hmgb1, Hmgb2, Hmgn2-ps1, Hnrnpa2b1, Ifi30, Ifi47, Ifitm3, Igh-VJ558, Ighg, Ighg1, Ighg2b, Ighg3, Igkv6-23, Igkv8-30, Iglc2, Iglc3, Igtp, Il2rg, Irf8, Jchain,
Kpna2, Krt13, Krt15, Krt18, Krt4, Krt5, Krt8, Krtdap, Lat, Lbr, Lce3c, Lck, Lgals3bp, Limd2, LOC100044627, LOC100048552, LOC100048884, LOC100503721, LOC100504949, LOC381765, LOC433053, LOC630855, LOC665506, Lsp1, Ltb,
Ltbp4, Lum, Ly6a, Ly6d, Ly6e, Lyz2, Mcm7, Mfge8, Mki67, Mrfap1, Ms4a1, Mt4, Psap, Myb, Myh4, Myl3, Myl7, Mylpf, Mzb1, Nppa, Oaz1-ps, Pclaf, Pcna, Pfkl, Pfkm,
Pfn1, Pgam2, Phlda3, Pkm, Plac8, Pltp, Pou2af1, Ppia, Ppm1g, Ppp4c, Prss16, Psmb7, Psmb9, Ptms, Ptprc, Pvalb, Pygm, Rac2, Rack1, Rag1, Ran, Ranbp1, Rbm3, Reg3g, Rmnd5a,
Rnf145, Rpl10a, Rpl11, Rpl12, Rpl13a, Rpl14-ps1, Rpl17-ps10, Rpl18, Rpl18a, Rpl19, Rpl22, Rpl27, Rpl28, Rpl31-ps17, Rpl32, Rpl34, Rpl35, Rpl35a, Rpl36al, Rpl36a, Rpl38, Rpl4, Rpl6, Rpl7, Rpl7a, Rpl8,
Rplp0, Rplp1, Rplp2, Rps10, Rps11, Rps14, Rps15, Rps16-ps2, Rps17, Rps18, Rps18-ps6, Rps2, Rps23, Rps26, Rps27a, Rps29, Rps3a1, Rps4x, Rps5, Rps6-ps4, Rps7, Rps8, Rps9, Rrm2, Sash3,
Satb1, Scand1, Scd2, Scgb3a2, Sdhc, Selenow, Selplg, Set, Sgta, Sh3bgrl3, Shisa5, Slfn2, Slpi, Smc4, Snrpe, Spint2, Sprr2a1, Srp68, Srsf5, Stmn1, Tbata, Tbc1d10c, Tcap, Tcf7, Tcrb-J,
Thy1, Tle5, Tmsb10, Tmsb4x, Tnnc1, Tnnc2, Tnni2, Tnni3, Tnnt3, Lcp1, Tpi1, Tpm2, Trim28, Trp53inp1, Tuba1b, Ubb-ps, Ube2c, Ube2s, Ucp2, Vcp, Xist, Ywhae

Down-regulated or lower (302):
Acaa1b Acaa2 Acaca Acadl Acadm Acadvl Acat1 Aco2 Acot13 Acsl1 Acsl5 Acsm3 Acta2 Adh1 Adh5 Adig Adipoq Adipor2 Agpat2 Ahcyl1 Aifm1 Akap12 Alb Aldh1a1 Aldh6a1
Ambp Amy1 Aoc3 Apoa1 Apoa2 Apoc1 Apoc3 Apoe Arxes2 Atad3a Atp1a2 Atp5f1a Atp5f1c Atp5f1d Atp5mk Atp5pd AY036118 B230337E12Rik Bag1 BB144871 Bcap31 Bhmt Bkgd Bnip3 Bpifb1
Bscl2 C1qbp C3 Ca3 Cald1 Cat Cav1 Cav2 Cavin2 Cd1d1 Cfd Chchd10 Chchd2 Chpt1 Cidea Cidec Cisd1 Cisd3 Clu Cox19 Cox4i1 Cox5b Cox6a1 Cox6b1 Cox7a2
Cox8b Coxfa4 Cps1 Crls1 Cs Csde1 Cst3 Scp2 Ctdspl Cyb5a Cyc1 Cyp2e1 Cyp3a11 Cyp3a41b Dbp Dcn Decr1 Dennd5a Dnajb9 Dnajc15 Dstn E430024C06RIK Ech1 Echdc1 Echs1
Eci1 Eif4a2 Eif4ebp1 Elovl5 Elovl6 Emc2 Epas1 Ephx2 Etfa Etfb Etfdh Fabp1 Fdft1 Fdx1 Fga Fh1 Fitm2 Fkbp9 Fmo1 Fnta Fth1 G0s2 Gc Gcsh Ghitm
Ghr Glrx5 Glud1 Glul Cycs Gm10221 Gm13363 Gm13430 GM20253 Gm3150 Gm4076 Gm9790 Gnmt Gpam Gpd2 Gpi1 Gpx3 Gpx4 Gpx8 Grpel1 Gyg1 H2-Q10 Hacd2 Hadh Hamp
Higd1c Hint1 Hmgcs1 Hp Hpd Hpx Hsd11b1 Hsd3b7 Htra1 Idh1 Idh3b Idh3g Inmt Irs1 Isca2 Klf9 Lce3a Lce3f Ldhb Lgals1 LOC100505173 Lpin1 Lpl Lrg1 Maob
Mgll Mgst1 Micos10 Mknk2 Mmd2 Pfn2 Mrpl30 Mrpl39 Mt1 Mup10 Mup7 Myl9 Nckap1 Ndrg4 Ndufa1 Ndufa12 Ndufa13 Ndufa5 Ndufa7 Ndufa8 Ndufa9 Ndufb10 Ndufb11 Ndufb3 Ndufb4c
Ndufb5 Ndufb9 Ndufc1 Ndufs1 Ndufs7 Ndufs8 Ndufv1 Ndufv2 Ndufv3 Nme2 Npy Ogn Pabpc1 Pam16 Pank3 Pdcd5 Pde3b Pdha1 Pgd Pgrmc1 Phb2 Phyh Plaat3 Plac9 Plg
Plin4 Plin5 Plpp3 Pnp Rbp4 Pon1 Ppa1 Pparg Ppib Ppm1m Ppp1r3c Prdx3 Prkar2b Prnp Ptgr3 Pttg1 Pmp22 Tns1 Pygl Pzp2 Qdpr Rab34 Retn Retnla Retsat
Rhoj Rhoq Rnase4 Rpl39-ps1 Rps27rt Rsph3b S100a6 Samm50 Cd36 Scgb1a1 Sdhb Selenop Serpina1a Serpina1c Serpina3k Serpinc1 Serpine2 Sftpc Sfxn1 Sh3glb1 Slc1a5 Slc25a1 Slc25a20 Slc27a2 Slc36a2
Slc4a4 Slc6a2 Acat2 Sod2 Sptan1 Srebf1 Suclg1 Sult1a1 Me1 Timm23 Tkt Tmem45b Tmt1a Trarg1 Trf Tspo Ttr Tuba1a Ubc Uba52 Uck1 Uqcr10 Uqcrb Uqcrc2 Uqcrfs1
Vti1b Ywhab

Set: vitamin e DB00163 mouse GSE42813 sample 3515
Study: GSE42813
